# Irf5 Irf3 Plasmacytoid Dendritic GSE108526 2

Organism: Homo sapiens
Source: Enrichr library RNAseq Automatic GEO Signatures Human
Set type: genes differentially expressed between conditions of a GEO RNA-seq study

Up-regulated or higher (250):
HLA-DRA, FLVCR2, ARHGEF3, CYRIA, MX1, IFI16, ADAM19, TRIM38, SMIM14, CALCRL, TNFSF13, CDH1, EDEM1, RASGEF1B, LILRB1, GIMAP8, CD36, NBPF14, SLAMF7, UBE2Z, CD80, PNPT1, OASL, HLA-DPB1, TTC38,
TANK, CYTIP, AMPD3, GMPR, NOTCH2NLA, NFE2L3, CD86, RASGRP3, XAF1, JAK2, S1PR1, RRBP1, SLFN5, ST3GAL5, DTX3L, BACC1, APOL6, SP100, STAT2, CSF2RB, IKZF2, EBI3, IRF1, TRIM69, IFIT5,
MX2, APOL2, HIVEP2, EHD4, HLA-DQA1, CD38, DSE, PLXNC1, TDRD7, GTPBP1, OAS1, VCAM1, PARP12, HLA-DRB4, MAP3K14, SOCS3, NCOA7, RAB30, RP5-1028K7.3, CCDC28B, CYB561A3, ZFP36L1, CYLD, CHMP5, MCL1,
SAT1, RIGI, HLA-E, SRGAP2, SEC61B, FTH1, NAMPT, STX17, BMF, EPSTI1, JAG1, CXorf49, CMTR1, ETV6, HSH2D, LGALS3, ST3GAL2, NQO1, TMPRSS13, NT5C3A, ARHGAP31, IGFBP4, LGALS9, TNFSF9, IFIT3,
TRIM26, HELZ2, BIRC3, CCR7, SPATS2L, IFI35, RNF213, NFKB2, PARP14, CARD6, MOB3C, SPPL2A, DCAF5, OPTN, MFN1, B3GNT2, ICAM1, HLA-DRB3, RBM43, SIPA1L1, ST8SIA4, ANTXR2, PPM1K, CLEC2D, HERC5,
STAP1, RGL1, TRIM21, TNFAIP2, PDE7A, TMEM131, RAPGEF1, PHF11, RELB, ALG2, RAB9A, CHODL, TFEC, HLA-DRB1, CDKN1A, SAMD9L, XRN1, SP110, ETV3, TSC22D2, ZNF366, JAK1, TRAFD1, NIBAN1, CBLN3,
DUSP5, CNTNAP1, IRF9, EXOSC9, IFIT2, CREM, ERVK3-1, HERC6, SEMA7A, ADAP2, NR4A3, PML, HLA-B, BTG2, TBC1D17, P2RY10, NQO2, CASP10, CFLAR, HLA-DPA1, SLC6A12, HPD, BHLHE40, NAMPTP1, NFKBIE,
TMEM268, TOX4, TRIM22, PARP9, PLEK, IL4I1, IRF2, CASP7, DAPP1, ORAI2, N4BP1, NFKBIA, RNF19B, TAP1, CTSH, LGMN, SAMD9, GALM, IL10RA, CXorf49B, BTG1, HPS5, PLEKHO1, LYN, ADAR,
LGALS2, GPR183, GCNT2, APOL3, NABP1, TRIP10, NCF2, TBC1D8, ELF4, TAP2, BCL3, CD83, TSPAN13, TRAF1, AKT1S1, TRIB1, RAB29, MASTL, TNFSF10, TSPAN33, ITGAX, DYNLT1, CDK17, RPS6KC1, OAS2,
STAT1, TCTN3, RFTN1, RUBCN, IL2RG, HLA-DQB1, DOCK10, IFIT1, EIF2AK2, ATF3, SLFN12, ZNFX1, DENND5A, CXCL10, ABCA1, CXorf38, SNN, RUNX3, MYD88, USP18, PTGER4, IFIH1, TRIM5, SPAG6, PLSCR1

Down-regulated or lower (250):
ABCC5, ABLIM1, ACACB, ACTN1, ADAMTS18, ADGRA2, ADORA2B, ALDH1L2, ALDH5A1, AMIGO2, ANKH, ANKRD18B, ANKRD28, ANKRD35, ARHGEF6, ARL11, ARL5C, ARRB2, ATP1A3, ATP5MC1, BANK1, BBS2, BCAS4, BCL2, BCL7A,
C11orf21, C12orf75, CA11, CA8, CACNB1, CALCOCO2, CAMK1D, CCDC121, CCDC50, CCR2, CD33, CD72, CDK5R1, CENPP, CFAP119, CIDEB, CLMB, CMTM3, CMTM4, CNTROB, CPED1, CPVL, CSPG4, CTB-133G6.1, CXCR2,
CYP2U1, DAB2, DCTD, DENND3, DERL3, DIPK1C, DLX1, DLX2, DPAGT1, ELOVL6, ENAH, ENHO, EPB41L1, ERCC1, ESYT2, ETV1, ETV4, F13A1, FADS1, FADS2, FAM78A, FCER1A, FCGRT, FLT3, FUT1,
GAB2, GAL3ST4, GAS1, GDF11, GFI1, GLIPR2, GOLGA2P5, GOLGA8N, GOLIM4, GRIN2B, HADH, HCAR1, HDAC9, HHIP, HMSD, HPS4, HRH2, ICMT, IGLL1, IL6R, ILDR2, INSM1, IPCEF1, IRS2, IVNS1ABP,
JADE1, KANK2, KAZALD1, KCNJ12, KCNK1, KCNK17, KCNN2, KCNN4, KCTD12, KCTD17, KIF17, KIFC3, KIZ, KLF7, KLHDC2, KLHL33, KLRC4, LAT2, LBH, LEF1, LGR6, LINC02693, LPCAT1, LTK, LYRM7,
MARVELD1, MDFI, MEGF10, METAP1D, MEX3A, MFHAS1, MFSD6, MND1, MRC1, MS4A4A, MS4A6A, MTUS2, MUM1, MYLK, MYO18A, MYORG, NADK2, NCAM1, NDRG2, NFATC1, NGFR, NHERF1, NLRC3, NLRP3, NPM1P25,
NT5DC2, NUCB2, NUDT17, NUDT3, OBSL1, OCA2, OTULINL, PAFAH2, PALD1, PANK1, PAPLN, PCED1B, PDGFC, PHLDB1, PIK3C2B, PIP4K2B, PLEKHG3, PLVAP, PLXNA4, PLXND1, PMP22, PPFIA4, PRNP, PTGR3, PTPN14,
RAI14, RALGPS1, RAP1GAP2, RAPGEF5, RCAN1, RELN, RGCC, RNASE6, RP11-203M5.6, RPS6KA5, SCML2, SCN9A, SEMA6D, SEPTIN1, SERPINB8, SFXN2, SHC3, SHISA7, SIGLEC9, SIT1, SKAP1, SLA, SLC39A10, SLC39A14, SLC4A4,
SLC7A6, SLCO4C1, SLITRK5, SMAD6, SMAD9, SNRPN, SNX30, SOCS7, SOWAHD, SPEG, SPRY4, SRD5A3, SRPX, STING1, STK39, SYK, TCF7L1, TDRD1, TGFB2, TK2, TMEM221, TMEM25, TMX4, TNFRSF10D, TRAV22,
TRBV1, TRBV2, TRHDE, TRIM72, TRIP13, TTC24, TTC3, TUBA8, TYRO3, UBASH3B, VASH1, VIPR1, VKORC1L1, VLDLR, VPREB1, WDR54, ZBTB12, ZCCHC24, ZFP36L2, ZNF114, ZNF385C, ZNF395, ZNF664, ZNRF1, ZNRF3

Study: GSE108526
